Allyl Alcohol-16 mg/kg in Saline-Rat-Kidney-0.25d
Rattus norvegicus, Enrichr library DrugMatrix

Set type: genes differentially expressed in rat or human cells and tissues after a compound
Resource: https://ntp.niehs.nih.gov/drugmatrix/

Up-regulated or higher (300):
Rpl32, Nop10, Umod, Sstr2, Acyp1, Hdip1, Sert1, Cib1, Aldh6a1, Fam120a, Fth1, Nat8f3, Kcna2, Ptpn18, Ldhb, Mrps14, Tomm20, Mef2a, Pts, Dpys, Slco1a8, Ppp1r36, Cct2, Stard10, Setd1a,
Suox, Chchd3, Slc4a4, Arhgap8, Ndufs7, Rpsa, S100a1, Ccn2, Rps8, Amfr, Prph, Mmp2, Samm50, Dgkg, Gpha2, Nlgn2, Kdelr1, Fbxo9, Mpst, Atp1a3, Hmga2, Gc, Mrps25, Mif, Atp5po,
Hif1a, Zwint, Ibsp, Rhoa, Mtus1, Cyp1a1, Shisa5, Hacl1, Sar1b, Pklr, Timm13, RGD1564906, Utp3, Ctsz, Ggh, Rpl35a, Ppp1ca, Snn, Pgap6, Cyb5a, Vps72, Nit2, Pth2r, Bag1, Fcho2,
Cdkn1c, Lsm10, Psmb4, Tmem205, Prpsap2, Herpud1, Rtcb, Pabir1, Gsta2, S100b, Mtarc1, Churc1, C1qbp, Hal, Dnajc3, Popdc2, Psmd13, Aspa, Btf3l4, Tarbp2, Cryab, Txndc15, G0s2, Rab5if, Lyz2,
Iah1, Nipsnap1, Eci3, Tacr1, Cox5a, Mgp, Nudt4, Hspa8, Trappc2, Timm10, Nptxr, Map2k5, Rpl10, Etfb, Chdh, Capn15, Mrpl16, Septin2, Srrm2, Mgat4b, Klk1b3, Amacr, Adora3, Rpl29, Rps3a,
Farsb, Mcpt1, Lrpprc, Bdh2, C1qb, Alad, Ccs, Mcrip2, Atp6v0b, Ppfia4, Mgat3, Tmem50b, Slc9a3, Echs1, Tln2, Uqcrh, Trir, Wfdc2, Prodh1, Sars1, Ddx27, Atp5mc1, Muc17, Sap30bp, Nlrp6,
Pck1, Lypla1, Vps51, Icam2, Kgd4, Aard, Hoga1, Ndufb7, Tff3, Higd2a, Nsdhl, Ybx1, Mrpl18, Dcxr, Slc7a12, Mrps28, Tmem223, Psmb7, Rrp7a, Sult1a1, Ubl3, Arl1, Atp5f1a, Slc25a25, Nap1l1,
Cryz, Cyp2e1, Arf5, Hsd17b10, Hfe, Swi5, Smad5, Plaat3, Pcbp4, G6pd, Mtss1, Acadl, Ndufs2, Mob4, Trnt1, Rpl6, Ciao2a, Grhpr, Snapin, Calm2, Chpt1, Plrg1, Dars1, Sertad1, Glrx3,
Slc14a2, Ramp2, Btf3, Lamtor2, Dusp2, Grpel1, Ccng1, Perp, Msrb1, Slk, Ndufs6, Katnbl1, Atp5mf, Ezr, Ewsr1, Rps5, UGT1A6, Rbbp7, Aadat, Esd, Scn4a, Rps7-ps20, Tfam, Ywhae, Scoc,
Abtb2, Cxcl12, Lrp2, Rida, Ak3, RT1-DMb, Cmbl, Ppp1cb, Rdh16, Acp3, Csrp1, Akr1b1, Usp2, Rps17, Gdf15, Commd6, Clta, Slc25a3, Polr2i, Mgst1, Olr1, Brd2, Slc22a2, Exosc2, Acaa2,
Tmem126a, Tpt1, Sctr, Larp4b, Tnfsf12, Inmt, Gatad2b, Slco1a1, Ran, Cstb, Pebp1, Baz1b, Calb1, Pxmp2, Mrps35, Rpl39, Sfr1, Ugp2, Hrg, Dio1, Ilk, Hmgb1, Rps11, Eif2s1, Orm1,
Lamtor4, Zfp746, Mrps5, Rps15, Adora1, Lage3, C5h1orf210, Eef1b2, Pgam1, Serpini2, Kiaa1191, Serp1, Barhl1, Atp5f1d, Ceacam9, Cldn7, Jade1, Pfdn5, Hadhb, Hcfc1r1, Fbxo22, Fbp1, Slc37a4, Stmp1, Id2

Down-regulated or lower (300):
Mccc1, Hspe1, Mrpl28, Prdx1, Upb1, Tagln2, Setd3, Hao2, Coa5, Ankmy2, Timm8a1, Mpc1, Phb2, Atp5pb, Igfbp5, Atrnl1, Bkgd, Lyplal1, Ndufb5, Fbln5, Uso1, Ttc1, Rnf10, Ccdc47, Cltrn,
RT1-Da, Ccni, Psat1, Acad8, Spp2, Ces1c, Atp6v1a, Park7, Dnpep, Myh9, Palm2akap2, Cd74, Maf, Khk, Gstp1, Mrfap1, Ppp1r1a, Uhrf2, C13h1orf115, Rps20, Mettl3, Ehd1, Rps19, Pyroxd2, Cdc42,
S100a16, Ap2m1, Tgm2, Gclc, Cisd1, Tmed7, Mdh2, Tmpo, Snx3, Cnn3, Gdi2, Apcs, Ndrg1, Gabpb1, Tns1, Sf3b2, Txn1, Mrps24, Tpm4, Lrpap1, Ddc, Rbp1, Slc19a1, Gars1, Grn,
Irak2, Prodh2, Kank1, Hbs1l, Tsc22d3, Defb1, Arl2bp, Pitpnb, Hmgn1, Abhd17c, Pnp, Mrpl17, Uqcrc2, Cnot2, Pacc1, Rab29, Plpp2, Alb, Adss2, Tmlhe, Ndufv2, Slc3a1, RGD1561181, Gstt3, Hexa,
Nid2, Glmp, Sephs2, Mtmr11, Nnt, Trim35, Tsc22d1, Acsm2, Rpl10a, LOC103690178, Sumo3, Mrps33, Yipf5, Gatm, Flna, Tjp1, Fxyd2, Nedd8, Fahd2a, Thada, Txnip, Msmo1, Cx3cl1, Btbd1, Dnajc15,
Anapc5, Copa, Lmo4, Ppfibp1, Pnrc1, Cotl1, Calm3, Hspa5, Tmem14c, Tmem50a, Pah, Pttg1ip, Snw1, Slc35b3, Zfyve21, Acss2, Sod1, Nedd4, Akr1a1, Mrps7, Acads, Adamts1, Rab11fip5, Pbld1, Wbp2,
Slc25a30, Smim7, Slc29a3, H1f0, Cxxc5, Sypl1, Eps8, Prdx2, Glul, Sdhb, Col4a5, Sptlc1, Sostdc1, Xylb, Nrep, Abhd14b, Rab17, Pgk1, Selenof, Ethe1, Dst, Ndufb11, Dusp7, Irf2bpl, Prkra,
HIST1H4B, Eif4g2, Sumf2, Kifc1, Tspan3, Ankrd13c, Pgcka1, Rnd2, Slc16a1, Gsta3, Med25, Canx, Atp2b1, Gadd45a, Sult1c2a, C17h6orf62-ps1, Galnt11, Agxt2, Dram2, Fmo1, Tmed10, Immt, Sptbn1, Sub1, Pfdn1,
Ciao2b, Rtl8a, C18h18orf32, Akr7a3, Acadvl, Furin, Hadh, Atp5mc3, Acsl4, Rps6, Papss1, Rpl12, Cnppd1, Tmem150a, Cox19, Zfand6, Timm23, Emc10, Nek7, Tcp1, Eif5, Mdh1, Lactb2, LOC302085, Osbp,
Mpp1, Mtarc2, Manba, Tmem256, Serf2, LOC685548, Dync1li2, Ctla2a, Nme2, Pex5, Calml4, Tsen34, LOC690109, Bri3, Ndufb10, Itm2c, Xpo7, Rbpms2, Sparc, Igsf11, Mfn2, Mims1, Idh3g, Atp6ap2, Bpnt1,
Eln, Vdac3, Copb1, Coprs, Pdia3, Crym, Nfe2l2, Osgin1, Gnb1, Sesn1, Hpcal1, Rnpep, LOC100912041, Trim2, Ctnnal1, Comt, Osbpl9, Cd63, Mxd4, Ndufa5, Sephs1, Son, Rab3ip, Sft2d2, Tbca,
Rpl23, Tprg1l, Atp5mc2, Hsbp1, Rnf19a, Psph, Pkig, Lamp1, LOC120101643, Mme, Haao, Tspan12, Dnaja2, Cdhr5, Dpp7, Glod5, Ipmk, Hnrnpm, Abcb10, Aldh3a2, Rhoc, Dctpp1, Vps25, Tubb4b, Acaa1b
